Organism: Homo sapiens
Source: Enrichr library LINCS L1000 Chem Pert
Set type: genes differentially expressed after treatment with a drug or compound
Resource: https://clue.io/

Up-regulated or higher (60):
- ABCC5 (ATP binding cassette subfamily C member 5)
- ABCE1 (ATP binding cassette subfamily E member 1)
- ADCY2 (adenylate cyclase 2)
- ADH5 (alcohol dehydrogenase 5 (class III), chi polypeptide)
- ALG12 (ALG12 alpha-1,6-mannosyltransferase)
- ARHGEF10 (Rho guanine nucleotide exchange factor 10)
- ART3 (ADP-ribosyltransferase 3 (inactive))
- ASRGL1 (asparaginase and isoaspartyl peptidase 1)
- ATAD2 (ATPase family AAA domain containing 2)
- B9D2 (B9 domain containing 2)
- BTBD8 (BTB domain containing 8)
- CACNA1I (calcium voltage-gated channel subunit alpha1 I)
- CBLL1 (Cbl proto-oncogene like 1)
- CCKBR (cholecystokinin B receptor)
- CCL25 (C-C motif chemokine ligand 25)
- CDC14A (cell division cycle 14A)
- CDHR1 (cadherin related family member 1)
- CEP104 (centrosomal protein 104)
- CEP76 (centrosomal protein 76)
- CEP85 (centrosomal protein 85)
- COX7B (cytochrome c oxidase subunit 7B)
- CTBP2 (C-terminal binding protein 2)
- DCAF10 (DDB1 and CUL4 associated factor 10)
- DYNC2LI1 (dynein cytoplasmic 2 light intermediate chain 1)
- EIF4E (eukaryotic translation initiation factor 4E)
- ERLIN1 (ER lipid raft associated 1)
- ERO1B (endoplasmic reticulum oxidoreductase 1 beta)
- FAM13B (family with sequence similarity 13 member B)
- FGA (fibrinogen alpha chain)
- FOXM1 (forkhead box M1)
- FTSJ1 (FtsJ RNA 2'-O-methyltransferase 1)
- GINS1 (GINS complex subunit 1)
- GREM2 (gremlin 2, DAN family BMP antagonist)
- GSTT4 (glutathione S-transferase theta 4)
- GZMK (granzyme K)
- HAUS6 (HAUS augmin like complex subunit 6)
- HSD17B11 (hydroxysteroid 17-beta dehydrogenase 11)
- IGFBP2 (insulin like growth factor binding protein 2)
- ITGB2 (integrin subunit beta 2)
- LAMB4 (laminin subunit beta 4)
- LINC00574 (long independently transcribed non-coding RNA 574)
- LMO4 (LIM domain only 4)
- MPC1 (mitochondrial pyruvate carrier 1)
- OPRM1 (opioid receptor mu 1)
- PAGR1 (PAXIP1 associated glutamate rich protein 1)
- PPFIBP2 (PPFIB scaffold protein 2)
- PPIA (peptidylprolyl isomerase A)
- PROS1 (protein S)
- PRPF18 (pre-mRNA processing factor 18)
- PTK2B (protein tyrosine kinase 2 beta)
- RERE (arginine-glutamic acid dipeptide repeats)
- RREB1 (ras responsive element binding protein 1)
- SLC27A3 (solute carrier family 27 member 3)
- SNCA (synuclein alpha)
- STK10 (serine/threonine kinase 10)
- TAF1D (TATA-box binding protein associated factor, RNA polymerase I subunit D)
- TIPARP (TCDD inducible poly(ADP-ribose) polymerase)
- TMT1A (thiol methyltransferase 1A)
- TRIM13 (tripartite motif containing 13)
- USP14 (ubiquitin specific peptidase 14)

Down-regulated or lower (70):
- ACTB (actin beta)
- ADAM5 (ADAM metallopeptidase domain 5 (pseudogene))
- ADCY1 (adenylate cyclase 1)
- ALDH9A1 (aldehyde dehydrogenase 9 family member A1)
- AMD1 (adenosylmethionine decarboxylase 1)
- AMH (anti-Mullerian hormone)
- ANKRD2 (ankyrin repeat domain 2)
- ANXA3 (annexin A3)
- ARID3B (AT-rich interaction domain 3B)
- ARID4B (AT-rich interaction domain 4B)
- ARL1 (ARF like GTPase 1)
- ASB8 (ankyrin repeat and SOCS box containing 8)
- ASXL2 (ASXL transcriptional regulator 2)
- ATP2A3 (ATPase sarcoplasmic/endoplasmic reticulum Ca2+ transporting 3)
- ATP6V1D (ATPase H+ transporting V1 subunit D)
- ATP8B4 (ATPase phospholipid transporting 8B4 (putative))
- ATP9A (ATPase phospholipid transporting 9A)
- BABAM2 (BRISC and BRCA1 A complex member 2)
- BCAT1 (branched chain amino acid transaminase 1)
- CCHCR1 (coiled-coil alpha-helical rod protein 1)
- CCND3 (cyclin D3)
- CDC16 (cell division cycle 16)
- CES3 (carboxylesterase 3)
- CNOT4 (CCR4-NOT transcription complex subunit 4)
- CREBL2 (cAMP responsive element binding protein like 2)
- DEGS1 (delta 4-desaturase, sphingolipid 1)
- DLX4 (distal-less homeobox 4)
- DNAJC1 (DnaJ heat shock protein family (Hsp40) member C1)
- DOK4 (docking protein 4)
- DSN1 (DSN1 component of MIS12 kinetochore complex)
- DUSP3 (dual specificity phosphatase 3)
- DUSP4 (dual specificity phosphatase 4)
- E2F4 (E2F transcription factor 4)
- EED (embryonic ectoderm development)
- FLAD1 (flavin adenine dinucleotide synthetase 1)
- FLJ11292
- FOLH1 (folate hydrolase 1)
- FXYD3 (FXYD domain containing ion transport regulator 3)
- GFI1B (growth factor independent 1B transcriptional repressor)
- GNB3 (G protein subunit beta 3)
- GPX7 (glutathione peroxidase 7)
- GUCY1A2 (guanylate cyclase 1 soluble subunit alpha 2)
- HNRNPH2 (heterogeneous nuclear ribonucleoprotein H2)
- INSIG1 (insulin induced gene 1)
- IPO9 (importin 9)
- IPPK (inositol-pentakisphosphate 2-kinase)
- KLHL27 (kelch like family member 27)
- LAGE3 (L antigen family member 3)
- LSR (lipolysis stimulated lipoprotein receptor)
- MRM2 (mitochondrial rRNA methyltransferase 2)
- MRPS16 (mitochondrial ribosomal protein S16)
- OXCT1 (3-oxoacid CoA-transferase 1)
- PIN1 (peptidylprolyl cis/trans isomerase, NIMA-interacting 1)
- PLA2G2E (phospholipase A2 group IIE)
- PTMA (prothymosin alpha)
- PTPRC (protein tyrosine phosphatase receptor type C)
- RAB11B (RAB11B, member RAS oncogene family)
- RETREG2 (reticulophagy regulator family member 2)
- SLF2 (SMC5/6 complex localization factor 2)
- STAT5B (signal transducer and activator of transcription 5B)
- TAX1BP1 (Tax1 binding protein 1)
- TGFBR2 (transforming growth factor beta receptor 2)
- TIMM17B (translocase of inner mitochondrial membrane 17B)
- TSPAN6 (tetraspanin 6)
- WASF3 (WASP family member 3)
- WASHC3 (WASH complex subunit 3)
- WNT7A (Wnt family member 7A)
- WSB2 (WD repeat and SOCS box containing 2)
- ZC2HC1C (zinc finger C2HC-type containing 1C)
- ZDHHC6 (zDHHC palmitoyltransferase 6)

Set: CPC010 MCF7 24H-BRD-K70977695-10.0
